Organism: Rattus norvegicus
Source: Enrichr library DrugMatrix
Set type: genes differentially expressed in rat or human cells and tissues after a compound
Resource: https://ntp.niehs.nih.gov/drugmatrix/

Up-regulated or higher (373):
Timm8a1, Cops2, Copa, Bzw1, Gpnmb, Chst10, Cyp3a23-3a1, Pttg1ip, Rpl23, Slc3a2, Psme3, Parp16, Dnase2b, Rhoa, Nptxr, S100a10, Map2k5, Slc4a4, Oser1, Zfp688, Mogs, Dusp22, Pmvk, Sod2, Rab21,
Psmc1, Pole4, Akr1b15, Tm9sf2, Cul3, Sparc, Hmox1, Gbe1, Serpina3c, Bri3, Ero1a, Prkci, Lurap1l, Pgap6, Plpp2, Tubb5, Med1, Mapk6, Ak3, Arf4, Kcna2, Stk10, Ccdc47, Fat1, Plbd2,
Phb2, Tmem175, Hbp1, Lamp2, Cyp2c6, Hikeshi, Tmem183a, Lamp1, Cd2ap, Fahd2a, Cxcl1, Hspa5, Cstb, Reep6, Dmac2, Vdac2, Ppp1cb, Afg3l2, Serpina3n, Pfdn2, Mrpl10, Txnl4b, Chmp5, Inhbe, Zfp36l1,
Fabp1, Cd276, Fetub, Cept1, Scamp2, Rps6, Prps1, Erlin1, Dgat2, Nr0b2, Pelo, Nr1h3, Acads, Ptpn11, Rab11a, Itgb1, Prph, Actl6a, Gsta3, Sdcbp, Ran, U2surp-ps1, Isg20l1, Atp6v0b, Mrps35,
Hao2, Sertad1, Apoe, Ang, A2m, Osbp, Klf6, Cr1l, Nfe2l2, Slc40a1, Stip1, Rpl39, Cdkn1a, Eif5, Rps7-ps20, Fkbp11, Esam, Sult1e1, Cyp2c11, Glod5, Bin1, Ctsf, Rps20, Gabarap, Nqo1,
Cyp3a18, Gclc, Ppp1r15a, Cd74, Tbca, Glmp, Slc35f5, Canx, Anpep, Zfp598, Aasdhppt, Akap4, Dclre1a, C1h11orf98, Ybx3, Vegfa, Eef1b2, Npc2, LOC100912041, Adprs, Gadd45a, Pdrg1, Depp1, Son, Pccb,
Mpp1, Minpp1, Rps5, Npm1, Timm13, Osgin1, Cox17, Nek9, Nme1, Psmb10, Rrp7a, Hspe1, Fam107b, HIAT1, Casp4, Rmi1, Cyp51, Apoa1, Wfdc2, Ddi2, Pabir1, Nlgn2, Anxa2, Cog3, Tmem222,
Anp32a, Ube2j2, Mrpl41, Nupr1, Ccng1, Gpbp1, Grk2, Pacc1, Sft2d1, Zfp638, Ugdh, RGD1563521, Pecr, LOC103690178, Sars1, Ypel3, Bkgd, Hnrnpf, Pdcd6, Rnaset2, Camk2g, Pdcd2, Ubxn6, Comt, Slc2a1,
Ddx39a, Park7, Plk2, Grn, Clta, Gstt3, Lmbrd1, Litaf, Gfer, Tardbp, Rnf130, Dnaja2, Ccl2, Popdc2, Rpsa, Fth1, Grpel1, Uap1l1, Rpl32, Sert1, Rufy1, Adora3, Psmd5, Manba, Gripap1,
Tsku, Glrx3, Rps11, Tpt1, Uqcrh, Vps11, Mst1, Rom1, Paics, Cidea, Dennd5a, Nptn, Lsm5, Selenop, LOC100910973, Pcbp1, Slc48a1, Snx2, Eif3h, Hmgn1, Ubqln1, Naxd, Gnai3, Rabl6, Klf4,
Scp2, Arl8b, Cyp26b1, Iars1, Apoc1, Atp5mc3, Cdh17, Xpo1, Tfam, Msmo1, C9, Skic8, Acsl4, Fbxo7, Sypl1, Stap2, Rbis, Banf1, Gars1, Anapc11, Gstp1, Srsf11, Acy1, Rsad2, Zc3h15-ps3,
Rpl12, Rps8, Hspb8, Mfn2, Abcc2, Spp2, Psma4, Clu, Lrrc42, Azgp1, Pi4ka, Bag3, Hmga2, Gspt1, Gc, Csde1, Atp5f1a, Mgat4b, Cyp2e1, Cops4, Ddx50, Gclm, Stmn1, Creg1, Pitrm1,
Alkbh3, Commd6, Anxa5, Ctsl, Bag1, Apoa2, Ddx21, C4bpb, Tcp1, Tubb4b, Orm1, Tpp1, Yipf5, Secisbp2l, Eif3a, Psmb4, C13h1orf115, Timm10, Ahcy, Cd63, Cnppd1, Cp, Ybx1, Nop53, Eif4e,
Herc4, Rfwd3, Hdhd5, Yars1, Tmem256, Cdk11bl1, Stk38, Ubl3, Ttn, Fam162a, Mgat3, Commd8, Mterf4, Vkorc1, Ifrd1, Tacr1, Hspa8, Golga4, Rps19, Ccdc51, Eif4e2, Dnajb9, Rnh1, Ywhah, Wbp1l,
Slc39a10, Srxn1, Skap2, Mtus1, Cxcl9, Esd, Gsta2, Bms1, Lypla2, Cycs, Stbd1, Pqbp1, Rbm10, Serpina10, Bud31, Rpl35a, Mmp2, Tmed10, Rida, Itprid2, Rab5if, Sec22b, Chordc1

Down-regulated or lower (227):
Nme3 Sh3bgr Atp5po Rps17 Mrpl15 Dst Cyp2c22 Apcs Arhgef7 Txn1 Tagln Larp7 Usp18 C1h11orf58 Proc Cfi LOC684894 Atp5mc2 Nedd4 Polr2g Acaa2 Psme1 Crb3 Manf Mrfap1
Nme2 Ugt2b15 Pfdn1 Trim28 Manbal Smpd1 Cdh1 Aldh3a2 Ube2g2 Trap1 Slc25a3 Taldo1 Pgm2l1 Tars1 Ephx1 Mecp2 Calm2 Copz1 Pgk1 Wdr1 Naxe Isyna1 Mpc1 Lage3 Mdh2
Rarres2 Dpp4 ARD1 Srd5a1 Babam1 Pgam1 Rras2 Immt Mtarc2 Golt1b Ergic1 Wsb2 Mat2b Csrp1 Ddx6 Alb Pdia4 Hp Mgat1 Ncln Gstm1 Ssr2 Tes Cfl1 Nedd8
Cdc42 Aplf Fnbp4 RGD1565157 Dnajc15 Palm2akap2 Akr7a3 Gnb1 Selenow Fads3 Ccn2 Stmp1 Nup37 Abcb11 Snrpel1 Lsr Itih3 Col18a1 Ninj1 Mrps5 RGD1564906 Cldn3 Dalrd3 Ndufa5 Vps25
Ldha Slc16a3 Psmg1 Tm4sf4 Atp5mc1 Il15 Tagln2 Itpa Cideb Zwint Tmem43 Mal2 Urod Clcc1 Pfdn5 Lcn2 Ube2b Arhgap8 Gpx2 Polr1h Sigmar1 Parp2 Rexo2 Acta1 Sdhb
Cox5a Pawr Ldhal1 Tmem147 Maob Slc39a4 Cyb5a Jtb Tmod3 Stat3 Sub1 Slc31a2 Mrps24 Msrb1 Adss2 Comtd1 Tnip1 Urah Zfp260 Dsp Ppa1 Ndufb8 Prdx2 Mvk Fbxw5
Nipsnap1 Nsdhl Grhpr Dhrs1 Sumo3 RGD1561181 Atp5pb Cav1 Cox19 Snw1 Sec11a Vmp1 Fhl2 Ndufb11 Ilk Bsg Eif4g2 Rack1 Agrn Vtn Ak2 Tprg1l Sptbn1 C2 Mgst1
Gusb Cnp Hrg Cops9 Yrdc Slc22a18 Acadl S100a16 Uggt1 Flna Btbd2 Daam1 Mbd3 Acta2 Acadvl Cavin3 Pdlim1 Rac1 Ppp2r1b Anapc2 Tulp3 Rps15 Ttc19 Trak2 Hprt1
Kdelr2 Cpb2 Mrpl17 Tgm2 Jun Serpinb9 Vps29 Dstn Atp6ap2 Wbp2 Gldc Fam111a Cxadr Tmem50a Dnpep Rps10 Pdlim5 Armc10 Dus1l C1qbp Pigr Rras Ip6k1 Rnf19a Retsat
Selenbp1 Myadm

Set: Amantadine-1500 uM in DMSO-Rat-Primary rat hepatocytes-0.67d
